Organism: Homo sapiens
Source: Enrichr library LINCS L1000 Chem Pert Consensus Sigs
Set type: genes differentially expressed after treatment with a drug or compound
Resource: https://maayanlab.cloud/sigcom-lincs/#/Download

Up-regulated or higher (248):
MTUS1, DPAGT1, BGN, LXN, HAT1, ADA, FDPS, METTL9, ADGRE5, PIK3C2B, ABCC1, TPST2, COL3A1, S100A8, CCL5, WT1, FARP1, PIEZO2, CD320, COL10A1, TARP, GRP, HES1, NCAPD3, LDB2,
DOCK9, COL5A1, PLAT, CRYBG1, KRT16, ADAMTS5, IL20RA, ANOS1, STAP2, DUSP7, TEAD4, PLCL1, DCN, PDGFD, ARG2, ARHGEF4, KLK6, CYC1, KRT23, SIX1, CENPT, RUNX3, PPBP, PTP4A3, GOLT1B,
RABEP2, ERG, AGR2, CHP1, PLEKHA5, S100A9, ITGAV, VPS72, ASPN, GPAA1, NDP, HOOK2, ME1, DCHS1, FANCG, DNAJA3, ZNF43, ACAT2, GPATCH8, SLAMF7, CLIC5, LAMP5, PCNA, PUF60, SFRP4,
GNLY, LGR4, ADGRG2, ZNF750, CD55, HSD17B2, LYPD1, EIF5A, AQP3, ACAD8, PLXND1, PLK1, SYNM, AKR1B10, COX7A1, TRIM16, ABCG1, IDI1, RTN2, ADRB2, PYCARD, TFRC, THAP11, PAM16, ACTA2,
LUM, PLPP2, LYPD3, DDX3X, HOMER2, NR2F1, LPAR6, CEACAM1, CALML5, TFAP2C, ZNF586, SLK, NID2, SEMA6A, CDH5, GNG11, HSPA1A, CDH11, WNT5A, WASHC4, LMO2, TMEM165, NVL, S100P, SEMA3C,
MEST, SMYD2, TIMM13, TMPRSS11E, GOLM1, TPD52, TNNT3, MYBPC1, ISLR, AKR1C1, DIMT1, CX3CR1, SCRIB, EHD2, FZD10, COL5A2, GAS1, TNNI2, WWC3, GNA15, NINJ2, STUB1, DUSP6, PDGFRL, PXDN,
STAB1, TBC1D8, PDLIM3, RUVBL1, CHIC2, NFIB, KRT18, GZMA, MEOX1, SCGB2A2, GZMH, PLXNC1, INPP4B, MMP2, RAB5IF, NPY, GIMAP6, THBS1, FHOD1, NXN, OGN, LAMB2, MAF, AKR1C3, IARS2,
CD53, TMEM204, CYTL1, PLAC8, CALML3, NKG7, ELOVL4, HPGD, ABCC4, TGFB1, ALOX15B, ELK3, AKR7A2, SCGB1D2, TM4SF1, AOPEP, SLC24A3, REXO2, MDFIC, TFDP1, CIAO3, P3H2, HAPLN1, LAMB3, PFDN4,
RGS1, MRPS16, MICALL2, LEPROTL1, EPYC, MPPED2, AKR1C2, MDK, NUDT4, VCP, AMIGO2, TRAPPC4, CCL4, NCALD, NOTCH1, ADO, HMGCS1, CD36, SPRY1, LIMCH1, NDUFAB1, RARRES2, MRPL13, SCAMP3, HSPA8,
GABRE, CLPX, NBL1, KLK7, DEGS1, ABHD6, ADGRF5, ABCC5, FLRT2, KRT14, GMFG, CD8A, HOPX, BMI1, SLC16A6, GALNT6, LRRC1, CXCL14, IFRD2, IL2RB, NQO2, CLEC2B, PRKCH

Down-regulated or lower (246):
ABAT, ABCA1, ADAMTS1, ADD3, ADH1B, ADM, AGT, AK4, AKAP12, AKIRIN1, ALCAM, ALDH5A1, ALDH6A1, ANG, AQP9, AREG, ARMCX3, ARMCX6, ATF3, ATP6V0E2, ATP6V1D, BBX, BCL6, BDH2, BEX4,
BTBD1, C6, CA12, CADM1, CAMK2N1, CCDC47, CCNB1IP1, CCT6B, CDC20, CDKN1A, CHRDL1, CKB, CLMN, CLU, CNR1, COBL, COBLL1, CORO2B, CRABP1, CRIP1, CRYAB, CST3, CTBS, CTSS, CXCL2,
CXCL3, CXCL8, CYBA, CYFIP2, DDAH1, DDIT4, DDX24, DEFB1, DIAPH2, DIO1, DKK1, DLST, DNAJC6, DRC9, DYRK4, EMX2, ENO2, ENPP2, ERAP2, EREG, ESD, F5, FAM107A, FOLR1, FOSL2,
GADD45B, GALC, GALNT12, GAP43, GATM, GCA, GEM, GLUL, GPER1, GPM6A, GPM6B, GSTT1, GSTZ1, GTPBP8, HERC5, HERC6, HILPDA, HIRA, HMGCS2, HOXB7, HP, HPRT1, HSPA2, HSPB1, ID4,
IDO1, IFI27, IFI44, IFI44L, IFI6, IFIT1, IFITM1, IL17RB, IL1A, IL2RG, INPP5F, IRF8, IRF9, ISG15, KCNJ16, KDM3A, KLF9, KLHL24, LAMA3, LAMP3, LAP3, LEFTY1, LMO4, LTA4H, LY75,
LZTS3, MAGI2, MAMLD1, MAOA, METRN, MFHAS1, MKNK2, MMP1, MMP12, MS4A1, MSRB2, MT1E, MT1F, MT1G, MT1H, MT1HL1, MT1M, MT1X, MX1, NDRG1, NEBL, NFAT5, NPC2, NRIP3, OAS2,
OLFM4, P4HA1, PARM1, PCDH9, PDE8B, PDP1, PEA15, PENK, PEX11A, PFKL, PJA2, PLAUR, PLEKHB1, PLIN2, PLOD2, PLP1, PLPP3, PLTP, PPP1R3C, PRAME, PRKACB, PROM1, PRSS21, PTX3, PXDC1,
PYGB, QDPR, RAB11FIP2, RAD23B, RBP4, RETREG1, RGS2, RHOB, RHOBTB3, RIMS3, RIPK2, RNASE6, RNASET2, RNF167, RPS4Y1, RRAGD, RRS1, RUBCNL, SAP18, SAT1, SAV1, SCG5, SCRG1, SDC4, SEL1L3,
SELENBP1, SELENOP, SERPINA1, SERPINA3, SERPINB2, SLC27A2, SLC39A8, SLC5A6, SLC6A12, SLC7A7, SMARCD2, SMURF2, SOD2, SPP1, SRPX, SSX2IP, STAP1, STC1, STMN4, SYBU, SYT11, TCL1A, TCN1, TF, TFF1,
TMEM176B, TMEM47, TMSB15A, TNC, TNFRSF11B, TNFSF13, TOB2, TPD52L1, TREM1, TSC22D1, TSPAN1, TXNIP, UGT8, USP11, WFDC2, WIF1, ZBTB16, ZBTB38, ZIC1, ZNF165, ZYX

Gene set: Climbazole
